Gene set: GSE169334,GSE169336 0 V 1 CISPLATIN HUMAN
Species: Homo sapiens
Database: Enrichr library RummaGEO DrugPerturbations 2025
Study: GSE169334, GSE169336
Set type: genes differentially expressed after treatment with a drug or compound
Resource: https://rummageo.com/

Up-regulated or higher (1158):
AADAC, AASS, ABAT, ABCC4, ABCD3, ABHD8, ACO1, ACOX3, ACTG1, ACTG2, ACTN1, ACTR3B, ACTR8, ADAM19, ADAMTS1, ADAMTS6, ADGRA3, ADGRF5, ADGRG1, ADM, ADM2, ADNP, ADORA2B, ADPRM, ADRB2,
ADTRP, AFAP1, AFAP1L1, AFAP1L2, AFDN, AGPAT4, AK4, AKAP12, AKR1C2, ALDH1A3, ALDH1B1, ALDOC, ALG14, ALG6, AMTN, AMZ1, ANAPC4, ANGPTL4, ANK2, ANKRD26, ANKRD44, ANKRD54, ANTXR2, ANXA3, AOX1,
AP3B1, AP3B2, APBB1IP, APLF, APMAP, APOC1, APOL2, ARF4, ARFGAP3, ARG2, ARHGAP10, ARHGAP19, ARHGAP21, ARHGAP24, ARHGAP25, ARHGAP31, ARHGAP40, ARHGAP42, ARHGAP5, ARHGEF28, ARHGEF7, ARID3A, ARMCX2, ARMH4, ARNT2,
ARSI, ARTN, ASIC1, ASMTL, ASNS, ATF4, ATG4C, ATG7, ATOX1, ATP10D, ATP11B, ATP6V0D2, ATRN, ATXN1, AZIN2, B3GNT5, B4GALNT1, B4GALT1, BABAM2, BACC1, BAZ1A, BBS7, BCAR3, BCLAF3, BDH1,
BDKRB1, BDKRB2, BEND6, BICD1, BMERB1, BMP10, BMP2K, BNC2, BOD1L1, BRI3BP, BTBD3, BTN3A1, BTN3A2, BUB1B-PAK6, BYSL, C19orf44, C1QBP, C1QTNF1, C22orf23, C2CD2, C3, C3AR1, C6orf47, CA5B, CA9,
CACNA2D1, CACNA2D3, CALB2, CAMK2G, CAMK4, CAP1, CAPN2, CARD10, CATSPERT, CBR3, CCDC112, CCDC126, CCDC134, CCDC186, CCDC190, CCDC69, CCDC71L, CCDC80, CCN2, CCN4, CCND1, CCNH, CCNY, CCR1, CCR3,
CCR5, CCRL2, CD24, CD274, CD44, CD70, CD82, CD83, CDC123, CDC42EP1, CDC42SE1, CDCP1, CDH13, CDH24, CDH5, CDKN1C, CDPF1, CELSR1, CEMIP, CENPV, CERK, CFAP57, CFH, CHAC1, CHAF1B,
CHRNB1, CHST11, CHST7, CLCA2, CLCC1, CLCN2, CLDN1, CLDN3, CLIC2, CLMP, CLOCK, CLSTN1, CLSTN2, CMTM3, CNN1, CNN2, CNOT10, CNOT6L, COL12A1, COL18A1, COL1A1, COL24A1, COL27A1, COL4A1, COL4A2,
COL4A5, COL5A2, COL5A3, COL6A1, COL6A2, COL7A1, COL8A1, COPA, COPS2, COPS3, CORIN, CORO1A, CP, CPA4, CPM, CPPED1, CRADD, CREB3L2, CREG1, CREM, CRISPLD2, CRMP1, CSF1R, CSF2, CSF2RA,
CSNK1E, CTDSPL, CTHRC1, CTPS1, CTSS, CXCL1, CXCL8, CXXC5, CYP1B1, CYP24A1, CYP26B1, CYP4F11, CYTIP, DACT1, DAPK3, DCBLD1, DCUN1D3, DDHD1, DDIT4L, DDX56, DELE1, DENND2A, DHTKD1, DHX29, DHX33,
DIAPH2, DIPK1A, DIS3, DIXDC1, DLGAP3, DMBT1, DNAH5, DNAJC18, DNAJC2, DNAJC5B, DNM1, DOCK7, DOK7, DOLPP1, DOP1B, DPF3, DPYSL3, DRG2, DSE, DST, DTNA, DUSP4, DUSP7, DYNC2H1, DYRK3,
EBNA1BP2, ECI2, ECM1, ECSCR, EDN1, EEF1A2, EEF2, EFEMP1, EFEMP2, EGF, EIF2B3, EIF3D, EIF3L, EIF4A1, ELAC2, ELMO1, ELOVL1, EMILIN2, EML5, EMX2, ENC1, ENOX1, ENPP1, EPB41L2, EPHB1,
EPHB2, EPHB4, EPHX4, ERAP1, ERAP2, ERN1, ERRFI1, ESF1, ESM1, ETV5, EVC, EVI2B, EYA2, F3, FAM107B, FAM110B, FAM114A1, FAM131A, FAM171A1, FAM219A, FARS2, FAT4, FBXL4, FBXW11, FCGR2B,
FCHSD1, FDXACB1, FER, FERMT1, FGD6, FGF1, FGF11, FGF12, FGF13, FGF5, FGFBP1, FHDC1, FHL2, FHOD1, FIBCD1, FILIP1L, FKBP14, FKBP5, FLII, FMNL1, FMNL2, FMNL3, FMO3, FNDC5, FOXD1,
FOXO3B, FOXS1, FPR1, FRMD4A, FRMPD1, FRYL, FSCN1, FSD1, FST, FSTL5, FUT8, FXR2, FXYD5, G0S2, G3BP1, GABBR2, GADD45A, GALNT6, GAN, GAREM1, GAS6, GBP1, GBP2, GBP5, GDNF,
GEMIN4, GEMIN8, GFM2, GFOD1, GFPT2, GGT5, GK, GLB1L2, GLIPR1, GLIS3, GLMN, GLP2R, GLYCTK, GMDS, GMIP, GMPR2, GNA15, GNL2, GNPNAT1, GOLGA8F, GPAM, GPER1, GPR161, GPR78, GPX8,
GRAMD1B, GRB10, GRID2, GSDME, GTPBP3, GXYLT1, GXYLT2, GYPC, HACD2, HARS1, HBEGF, HCN4, HEATR5A, HES7, HFE, HHAT, HIPK2, HIVEP2, HMGA2, HMGN5, HOMER1, HOMER2, HOOK3, HPDL, HS2ST1,
HSD17B6, HSPA12A, HSPA1A, HTRA1, ICAM1, IDE, IDS, IER3, IFT57, IGF2BP2, IL11, IL1B, IL1R1, IL1RAPL2, IL21R, IL24, IL27RA, IL31RA, IL32, IL33, IL6, ILDR2, IMPDH2, INAFM2, INHBA,
INHBB, INPP5J, IPO5, IQCF3, IQCJ-SCHIP1, IRAK2, IRF8, IRGQ, ITGA6, ITGB1, ITGB3, ITGB8, ITIH3, ITPRIPL1, JARID2, JCAD, JUN, KCNC4, KCND1, KCND2, KCNG1, KCNH8, KCNK3, KCNMA1, KCNN2,
KCNS1, KCNU1, KCTD14, KDELR3, KDM4A, KDM5B, KIAA0408, KIAA0753, KIAA0930, KIAA1217, KIF1B, KIF25, KIF2A, KIF3A, KIF3C, KISS1, KLF17, KLHL18, KLHL5, KRI1, KRT17, KRT79, KRT81, KRTAP2-3, KYAT3,
KYNU, LACC1, LAMB1, LAMB3, LAPTM5, LARGE1, LARS1, LAYN, LDB3, LGALS1, LGMN, LGR4, LHX1, LIF, LIX1L, LLGL1, LMO4, LOC102724560, LOX, LOXL1, LOXL4, LPCAT1, LPP, LRFN3, LRIG1,
LRP8, LRRC34, LRRC75A, LRRC8C, LRRC8E, LRRFIP2, LRRN1, LTBP3, LYAR, LYPD3, LYRM4, LZTS3, MACC1, MACF1, MACO1, MACROH2A1, MAFB, MAGEC2, MAGEH1, MAMDC2, MAMLD1, MAN1A2, MAN2B1, MANEA, MAP1B,
MAP2K4, MAP3K5, MAP7D3, MAPK10, MAPT, MARCO, MAST2, MAVS, MB21D2, MCAM, MCM3, MED14, MED31, MED8, METTL16, MEX3A, MFSD12, MFSD2A, MGAM, MGAT5, MIA3, MICALL1, MLLT11, MMGT1, MMP1,
MMP12, MMP13, MMP14, MN1, MNMIP1, MNX1, MOGAT2, MOK, MPP4, MPST, MPZ, MPZL1, MRFAP1, MRI1, MRM3, MRPL13, MRPL14, MRPL33, MRPS27, MSRB3, MTARC1, MTCL1, MTMR2, MTMR4, MTURN,
MUC7, MXRA7, MYBBP1A, MYC, MYCBP, MYCN, MYDGF, MYH15, MYH16, MYH9, MYL9, MYO5A, MYO7B, MYOM1, NAA20, NAA25, NABP1, NAT8, NAT9, NAV3, NBPF20, NCAPG, NCBP2, NCEH1, NCKAP5,
NCOR1, NCOR2, NDP, NDRG1, NDRG3, NDUFA2, NDUFAF2, NECTIN1, NEDD9, NETO2, NEURL1, NEXN, NFE2, NFIX, NFYA, NHERF2, NIN, NLGN2, NLK, NLRP1, NLRP10, NMT2, NOL12, NOLC1, NPPB,
NR5A2, NRARP, NRDC, NREP, NRG2, NRIP3, NRN1, NSF, NSUN4, NT5DC2, NTRK2, NUCB2, NUDT3, NUP88, NXN, OLFML2B, OPHN1, OPN3, OR8H2, OSBPL6, P2RX5, P2RX6, P2RX7, P3H1, P3H2,
P3H3, PABPC4, PADI3, PADI4, PAFAH1B1, PALLD, PAPPA2, PAWR, PAX8, PBX3, PCDH10, PCDH18, PCDHB13, PCDHGC3, PCED1B, PCSK9, PCYT1A, PDCD1LG2, PDCD6IP, PDE4D, PDGFB, PDGFD, PDLIM5, PDS5A, PEX7,
PFDN4, PGBD1, PGM2, PGM3, PHETA2, PHEX, PHF10, PHF5A, PHTF1, PIAS3, PIGL, PIK3C3, PIK3R2, PIK3R3, PITPNA, PJA1, PJA2, PKD1L1, PKIA, PLAT, PLAU, PLAUR, PLCB2, PLCXD2, PLD2,
PLEK2, PLEKHA5, PLEKHO1, PLK3, PLP1, PLPPR2, PLXDC1, PLXNA1, POLN, POLR1A, POLR3G, POSTN, POU2F2, POU4F3, PPIF, PPIL1, PPM1E, PPME1, PPP1R3G, PPP2R2C, PPP2R3A, PPP3CA, PPP3CB, PRDX5, PRELID2,
PRICKLE1, PRKACB, PRKAR2A, PRKCA, PRKD1, PRKDC, PRKG2, PROB1, PROC, PROCR, PROM2, PRPF38B, PRR14L, PRRG1, PSMC1, PSMD2, PSME4, PTGFR, PTH1R, PTK7, PTN, PTPN14, PTPN21, PTPRE, PTPRF,
PTPRS, PTPRU, PWWP3A, PXDNL, PYGL, QSER1, QSOX1, RAB34, RAB3B, RAB3D, RAB9B, RABEP1, RABGGTB, RAI1, RALGAPA1, RALGPS2, RAMP1, RARB, RASA2, RASGRF2, RBBP9, RBM22, RBMS3, RBPJ, RCSD1,
RCVRN, REEP1, REEP2, RELB, REPS1, RESF1, REXO2, RFLNB, RFTN1, RFX8, RGMB, RGS10, RGS12, RGS17, RGS3, RGS4, RHBDL2, RHOBTB1, RIMS2, RIN1, RIN2, RIOK1, RIPK4, RNF144B, RNF145,
RNF182, RNF24, RNF8, ROBO1, ROBO4, ROS1, RPF1, RPL14, RPL15, RPL22L1, RPL26, RPL3, RPL34, RPL5, RPL7L1, RPL9, RPP40, RPS15A, RPS3A, RPS4X, RPS4Y1, RPS8, RRAD, RRS1, RSU1,
RTCA, RTCB, RTL10, RTL3, RTP3, RUBCN, RWDD1, S100A4, S1PR2, SAA2, SACK1A, SACS, SAMD4A, SATB1, SCD5, SCFD2, SCG5, SCMH1, SDC1, SEC14L2, SEC14L3, SEC24A, SEC24D, SEC63, SEMA5A,
SEMA6B, SEMA7A, SEPSECS, SEPTIN6, SEPTIN8, SERAC1, SERINC4, SERPINA9, SERPINE1, SF3A3, SFRP1, SGCZ, SGSM2, SGSM3, SH3BP1, SH3BP2, SH3BP5, SH3GLB1, SH3KBP1, SH3PXD2B, SH3RF2, SH3RF3, SHH, SHOC1, SHQ1,
SHROOM2, SIK2, SIL1, SIPA1L1, SIRAL2, SLAIN2, SLC14A1, SLC16A2, SLC19A1, SLC1A1, SLC1A4, SLC20A1, SLC22A23, SLC22A4, SLC25A21, SLC26A2, SLC35A3, SLC35D1, SLC35E4, SLC35F2, SLC38A1, SLC39A13, SLC46A1, SLC4A7, SLC4A8,
SLC9A7, SLCO2B1, SLIT2, SLIT3, SLITRK5, SLMAP, SMAD5, SMAP1, SMAP2, SMIM13, SMIM20, SMIM3, SMTN, SMURF2, SNAI2, SNCAIP, SNX18, SNX24, SNX29, SOCS4, SORBS2, SORCS2, SOS1, SOWAHA, SOX15,
SOX7, SP6, SPACA5, SPARC, SPATS2, SPECC1, SPEG, SPHK1, SPOCD1, SPRY4, SRF, SRGN, SRP19, SRPK1, SRPX2, SRR, SRXN1, SSR1, SSX1, ST3GAL3, ST3GAL4, STAC, STARD8, STAT5B, STAU1,
STC1, STC2, STEAP1, STEAP2, STEAP3, STIM2, STK17A, STK4, STON2, STXBP4, SUCO, SUMF1, SUSD5, SVIL, SYNGAP1, SYNGR1, SYTL5, TACR1, TACSTD2, TAGLN, TANC2, TAOK3, TAX1BP3, TBC1D1, TBC1D14,
TBC1D22A, TBC1D5, TCEANC2, TCF7L2, TCHH, TCIM, TCP1, TDO2, TEX2, TFAP2A, TFAP2C, TGFB1I1, TGFB2, TGFBI, TGFBR2, TGIF2, TGM4, THBS1, TIMP3, TIPIN, TM4SF1, TMEM151A, TMEM154, TMEM156, TMEM158,
TMEM171, TMEM178B, TMEM230, TMEM255A, TMEM40, TMEM45A, TMEM47, TNFAIP1, TNFAIP2, TNFAIP8, TNFRSF11B, TNFRSF19, TNFRSF21, TNFRSF9, TNFSF9, TNIP1, TNNC1, TOP2B, TP53, TP53RK, TPBG, TPM1, TPM4, TRAF1, TRAF3,
TRAM2, TRIB1, TRIM16, TRIM26, TRIM54, TRIM7, TRIM8, TRIT1, TRMT11, TRMU, TRNP1, TRPA1, TRPM2, TSPAN14, TSPYL5, TSR1, TTC17, TTC19, TTC3, TTC4, TTC7B, TTLL12, TTLL7, TUBA4A, TUBB2B,
TUBB6, TVP23B, TXNDC15, TXNDC5, TXNRD2, TYK2, TYRO3, UAP1, UBE2E2, UBE2G1, UBFD1, UBL3, UBXN7, UCHL3, UCK2, UHRF1, UNKL, UPF2, UROD, USO1, USP1, USP24, USP46, USP9X, UTP11,
UTP3, VARS1, VASH1, VASN, VAT1L, VCL, VEGFA, VGLL2, VIM, VNN1, VSIG2, VWA5A, WDR1, WDR37, WDR47, WFS1, WIPF1, WNK4, WNT10B, WNT3, WNT5A, WNT7A, WNT7B, WT1, WWC1,
WWC3, XDH, XRCC6, YEATS2, YIPF1, YJU2B, YRDC, ZBED4, ZBTB4, ZC3H12A, ZDHHC9, ZEB1, ZFP36L1, ZFYVE16, ZG16B, ZHX3, ZIM3, ZMAT3, ZNF208, ZNF267, ZNF275, ZNF318, ZNF335, ZNF337, ZNF608,
ZNF644, ZNF697, ZNF711, ZNF727, ZNF93, ZNHIT6, ZNRF3, ZSCAN26

Down-regulated or lower (1183):
A2M, AAGAB, AAMDC, AARS1, ABCA1, ABCB1, ABCC3, ABCC9, ABCG1, ABCG2, ACAA2, ACACB, ACD, ACR, ACSL1, ACSL3, ACSM5, ACSS1, ACTL6B, ACY1, ACY3, ADAM12, ADAMTS12, ADAMTS13, ADAMTS15,
ADAMTS17, ADAMTS2, ADAMTS7, ADCYAP1, ADGRE1, ADGRG6, ADH6, AFF3, AFG3L2, AHCYL1, AHNAK2, AIG1, AK2, AKR1C1, AKR1C3, ALDH1L1, ALDH3A2, ALDH5A1, ALG11, ALKBH2, AMDHD2, AMIGO1, AMPH, ANGPT1, ANKMY1,
ANKRD1, ANKRD27, ANKRD33B, ANKRD37, ANKRD6, ANO4, ANO5, ANO6, ANP32B, ANXA2, AOAH, AOPEP, AP1M2, AP3M2, APH1B, APLP2, APOBEC3G, APTX, AQP11, ARFGEF3, ARHGAP20, ARHGAP23, ARHGEF10, ARHGEF16, ARMCX5-GPRASP2,
ARPC2, ARPC3, ARSD, ASAH1, ASH2L, ASS1, ATF7IP2, ATG14, ATG16L1, ATIC, ATOH8, ATP2B4, ATP5F1A, ATP6V1B2, ATP6V1E1, ATP6V1G1, ATXN7L1, B3GALNT1, BAG1, BAIAP2L1, BANK1, BARD1, BARX2, BATF, BCHE,
BCKDHA, BCL6, BCL7A, BCO2, BEX2, BHLHE41, BLK, BLOC1S3, BMP4, BOD1, BST2, BTC, BTG2, C11orf52, C15orf40, C19orf33, C1orf115, C1orf198, C1R, C1RL, C1S, C6orf132, C7orf57, C9orf40, C9orf78,
CA13, CACNG7, CADPS2, CALML4, CAMKK1, CARMIL1, CATSPERZ, CC2D2A, CCBE1, CCDC3, CCDC68, CCDC74A, CCDC74B, CCDC78, CCDC85A, CCN3, CCNB2, CCNE1, CCNE2, CCNYL1, CD34, CD36, CD55, CD59, CD8A,
CD8B2, CD9, CDA, CDC26, CDCA7L, CDH10, CDH19, CDH6, CDH8, CDHR3, CDK18, CDK20, CDK4, CDK5RAP2, CEACAM1, CEBPD, CENPP, CENPU, CERS4, CERS6, CES4A, CFAP263, CFB, CFH, CFI,
CFLAR, CGNL1, CHCHD3, CHD6, CHEK2, CHIT1, CHKA, CHMP4B, CHMP4C, CHN1, CHPT1, CHRDL1, CHRFAM7A, CHST13, CIAO2A, CKB, CKMT1B, CKS1B, CKS2, CLCN6, CLDN23, CLEC1B, CLN6, CLTA, CLU,
CMBL, CMKLR2, CMPK2, CMSS1, CNBP, CNDP2, CNKSR3, CNPY2, CNRIP1, CNTFR, COA5, COBLL1, COG4, COL14A1, COL1A2, COL28A1, COL3A1, COL9A2, COMMD3, COMMD4, COPRS, COPS8, COPS9, COQ9, COX14,
COX5B, COX6C, COX7C, CPEB1, CPNE7, CPQ, CPVL, CRACD, CRACR2B, CRIP2, CRISPLD1, CRY1, CRY2, CRYGN, CSAG3, CSF1, CSNK2A2, CSTB, CTSF, CTSH, CTSL, CTSV, CTTN, CXCL10, CYB561,
CYB5A, CYB5B, CYB5R5, CYBRD1, CYP17A1, CYP26A1, CYP2A7, CYP2U1, CYP4V2, CYSTM1, CYTH3, DAB2, DAB2IP, DAND5, DAPK1, DBH, DBI, DCAF4, DCN, DDIT3, DDTL, DDX11, DDX60, DECR1, DENND2D,
DENND3, DERA, DERL3, DET1, DGKD, DGLUCY, DGUOK, DHDDS, DHDH, DHRS3, DIP2C, DKK1, DMD, DNAJC8, DOC2A, DOCK10, DOCK8, DPEP2, DPP4, DPP7, DPYSL2, DRAM1, DSC3, DSPP, DTX3L,
DUSP10, DUSP9, EBF4, EBLN1, EDIL3, EEF1B2, EFNA1, EGLN3, EID3, EIF2B1, EIF4G2, ELAPOR2, ELF3, ELMO3, EMB, EMC10, EME1, EMP1, EMP2, ENPP5, EOMES, EPAS1, EPB41, EPB41L1, EPCAM,
EPDR1, EPG5, EPHA4, EPS8, EPS8L2, EPSTI1, ERFE, ERICH1, ERP44, ETFBKMT, ETV7, EVA1A, EXOC6B, F2R, F2RL1, FA2H, FAAP24, FABP4, FABP5, FAM111A, FAM120AOS, FAM174B, FANCI, FAT1, FBLN1,
FBP1, FBXO25, FBXO42, FDFT1, FECH, FEZF1, FGF18, FKBP11, FKBP9, FLT1, FLVCR2, FNDC10, FOXA1, FOXK1, FOXL1, FOXN4, FOXO1, FRAT2, FREM2, FRMD3, FRMD5, FSTL4, FTCDNL1, FTH1, FTL,
FUCA1, FUT9, FYN, GABARAPL1, GABRQ, GAGE13, GALNT1, GALNT3, GAS1, GATA3, GATA6, GATB, GATM, GCNT1, GFRA3, GHSR, GIGYF2, GIMAP2, GKN1, GLB1L, GLIS2, GLYR1, GMNN, GMPR, GNB5,
GNG4, GNMT, GNPDA1, GOLM1, GPC4, GPLD1, GPNMB, GPR160, GPRC5A, GPRIN1, GRB7, GREB1L, GRIK5, GSR, GSTK1, GTF2H1, GTF2IRD2B, GTF3A, GTF3C3, GUCY1A1, GYG1, H1-0, H1-2, H2AC6, H2BC11,
H2BC12, H2BC5, HABP4, HADH, HAGH, HAGHL, HAVCR1, HBP1, HCFC1R1, HDAC1, HDAC4, HEBP2, HERC5, HERC6, HERPUD1, HEXA, HIBADH, HINFP, HINT2, HIP1R, HJURP, HLA-DPA1, HLA-DRA, HLF, HMCN1,
HMG20A, HMGB2, HMGN2, HNF4G, HOOK1, HOXB5, HOXB6, HOXB7, HOXB8, HOXB9, HOXC13, HOXC6, HPGD, HPS1, HPS5, HS6ST3, HSBP1L1, HSD17B14, HSD17B4, HSPB8, HSPBAP1, HSPE1, HSPE1-MOB4, HTATIP2, HTR1D,
HYKK, IAH1, ICA1, ID1, ID2, ID3, IDH1, IDNK, IDO1, IFI16, IFI27, IFI6, IFIH1, IFIT1, IFIT3, IFITM1, IFITM3, IFNLR1, IGFBP6, IGFN1, IL7R, IMMP2L, INIP, INKA2, INSM1,
INTS14, IRAK4, IRF7, IRF9, IRS4, ITGA1, ITGB4, ITM2C, JADE3, JAG2, JPH1, JUP, KANK1, KANK4, KANSL1L, KAT6A, KAZN, KBTBD11, KBTBD12, KCNAB2, KCNJ8, KCNK2, KCNS3, KCP, KDM1A,
KDSR, KIF18B, KIF5C, KIF7, KIFC2, KLF10, KLF4, KLF5, KLF7, KLF9, KLHL12, KLHL24, KRT18, KRT19, KRTAP9-6, KSR1, L3MBTL4, LACTB2, LAMA1, LAMA4, LAMP3, LAMTOR2, LAMTOR4, LAMTOR5, LANCL1,
LAP3, LAPTM4B, LARP6, LCN10, LDAH, LGALS3, LGI4, LIPG, LMO7, LNX1, LNX2, LPCAT3, LPIN1, LPIN2, LPIN3, LPL, LRCH2, LRIG3, LRRC23, LRRN4CL, LSM1, LSM14B, LSM3, LSM5, LTAP1,
LY6E, LY6K, LYPD2, LYPD6B, M6PR, MAGEA11, MAL2, MALL, MAN1C1, MANSC1, MAP2K6, MAPK13, MAPK8IP3, MATN2, MBNL3, MCCC1, MCOLN3, MCRIP2, MDK, MDP1, MED12L, MED30, MEF2A, MEF2C, MEGF6,
MEIS3, MELK, MESD, MEST, METAP2, METTL21A, MFAP3L, MGST3, MITD1, MLPH, MMAB, MMP12, MNT, MPG, MPHOSPH9, MPPED2, MPZ, MROH1, MRPL15, MRPL51, MRPS33, MSMO1, MT1M, MTARC2, MTBP,
MTMR10, MTRFR, MUC12, MX2, MXI1, MXRA5, MYEF2, MYH7B, MYLIP, MYOM2, MYPN, MYZAP, MZT2A, N4BP2L1, NALCN, NAP1L4, NAPRT, NAPSA, NAV1, NAV2, NBEA, NCAM2, NCAPD2, NCAPG2, NCK2,
NCR3LG1, NDRG2, NDUFA10, NDUFAF6, NDUFB1, NDUFB9, NDUFS1, NEBL, NEMP1, NEURL1B, NFIB, NFIL3, NFX1, NGEF, NHLRC3, NLRP4, NMNAT2, NOL4L, NOL8, NPC1, NPC2, NPL, NPY1R, NQO1, NR1H3,
NR6A1, NSMAF, NSMCE2, NT5DC3, NTAN1, NTAQ1, NTN4, NTNG2, NUB1, NUDT14, NUDT4, NUDT4B, NUP210, NYAP2, OAS1, OAS2, OAS3, OGDHL, OR1L8, OR5H1, ORC6, OSER1, OSGEP, OTULINL, OVCH1,
OXGR1, P2RX4, PABIR3, PADI1, PAG1, PAIP2B, PALS1, PAPSS2, PARD3, PARP6, PARP9, PBX1, PCBP3, PCDH1, PCDH10, PCDH7, PCDHA12, PCDHA4, PCDHB11, PCDHB2, PCLO, PCSK5, PDCD6, PDE1C, PDE6B,
PDGFRL, PDK2, PDK3, PDK4, PDLIM3, PDPR, PDZD2, PEBP1, PECAM1, PELI2, PER2, PER3, PFDN5, PFKFB2, PFKM, PFN2, PGAP4, PHLDA3, PIAS1, PIEZO2, PIGN, PIGW, PIK3AP1, PIKFYVE, PITHD1,
PITPNM3, PITX2, PKIB, PKN3, PKP2, PLAAT1, PLAAT3, PLAAT4, PLAC8, PLBD1, PLCG2, PLD6, PLEKHA2, PLEKHA6, PLEKHA7, PLEKHB2, PLEKHG6, PLIN2, PLPBP, PLPP1, PLPPR5, PLSCR1, PLSCR4, PLXDC2, PLXNA2,
PMP22, PMS2, PNMA2, PODXL, POLE3, POLGARF, POLR1B, POLR1G, POLR2K, POLR3GL, POP5, POU2AF3, POU3F2, POU4F1, PPARG, PPARGC1A, PPFIBP2, PPIA, PPM1L, PPM1N, PPP1R15A, PPP1R1C, PPP1R26, PPP1R3B, PPP2R2B,
PPT1, PRAMEF1, PRC1, PRDM6, PRG2, PRH1, PRKCQ, PRKCZ, PROS1, PRPF4, PRR15, PRSS16, PRTG, PRUNE2, PRXL2C, PSG2, PSG3, PSG4, PSG5, PSG8, PSG9, PSMD9, PSME3IP1, PTGER2, PTGFRN,
PTGR1, PTGR3, PTGS1, PTK2, PTK2B, PTMA, PTPMT1, PTPN20, PTPN3, PTPN6, PTPRB, PTPRH, PTPRJ, QNG1, R3HDM2, RAB11FIP4, RAB27B, RAB38, RAB3IL1, RAB7A, RABGAP1, RACGAP1, RAD51D, RAD9A, RADX,
RALB, RARG, RARRES1, RASEF, RASGEF1A, RASGRF1, RASL11A, RBFA, RBMY1D, RCCD1, RDM1, RELCH, RELN, REPIN1, REPS2, REV1, RGS7, RGS7BP, RHEB, RHEBL1, RHNO1, RHOBTB3, RHOU, RIPOR2, RMI2,
RNF157, RNF207, RNF44, RNFT2, RORA, RORB, RP9, RPA3, RPE, RPL26L1, RPP30, RPS17, RPS27L, RRAGC, RRAGD, RRM2, RTKN2, RTN4, RTN4R, RTP4, RTTN, RUFY1, RUNDC3B, S100A10, S1PR5,
SACK1C, SAMD11, SAMD12, SAMD5, SAMD9L, SAP30, SARDH, SART3, SASH1, SBK3, SCARA3, SCG2, SCNN1A, SCPEP1, SDC2, SDCBP, SDHB, SDR42E1, SELL, SEMA3B, SEMA4D, SERPINB1, SERPINE2, SET, SF3B6,
SFMBT2, SFRP4, SFXN1, SGK1, SH2D4A, SH3GL2, SH3GL3, SHISA2, SHISA3, SIAE, SIGIRR, SIRT5, SKA1, SKIC8, SLAIN1, SLC12A2, SLC12A6, SLC12A8, SLC17A8, SLC22A3, SLC24A1, SLC25A4, SLC26A11, SLC29A3, SLC2A4,
SLC31A1, SLC34A2, SLC35D2, SLC38A1, SLC38A7, SLC41A2, SLC43A3, SLC46A3, SLC47A1, SLC8A1, SLC8B1, SLCO4C1, SLFN5, SLPI, SMAD2, SMAD3, SMAD6, SMAD7, SMCO4, SMIM10, SMIM19, SMIM29, SMUG1, SNAP91, SNAPIN,
SNCA, SNRNP40, SNRPG, SNRPN, SNUPN, SNX1, SNX19, SNX25, SNX8, SOCS3, SOCS6, SOX6, SP100, SP140L, SPA17, SPAG17, SPATA20, SPATS2L, SPESP1, SPG11, SPINT2, SPNS1, SPRY1, SPRYD4, SPSB2,
SPSB4, SPTLC3, SQLE, SRGAP1, SRSF9, ST3GAL1, ST3GAL5, ST6GAL1, ST8SIA6, STAMBP, STAMBPL1, STAT1, STAT2, STK32A, STK38, STMN1, STOM, STOX2, STRIP2, STX17, SUCNR1, SULF1, SYBU, SYNE3, SYNM,
TACC1, TAFA2, TAL2, TANC1, TAPBPL, TBC1D2, TBC1D30, TBC1D3L, TBX3, TCF7, TCF7L2, TDRD5, TDRD7, TENM3, TENT5A, TES, TFF2, THBD, THEM5, THRAP3, TIAM1, TIAM2, TICRR, TIGD2, TIMELESS,
TIMP2, TINAGL1, TJP2, TLCD2, TLE4, TLE6, TLR4, TM2D2, TMBIM6, TMC5, TMC6, TMEFF2, TMEM106B, TMEM106C, TMEM116, TMEM139, TMEM192, TMEM200C, TMEM52B, TMEM60, TMEM70, TMEM74, TMEM97, TMEM98, TMOD1,
TMTC1, TNFRSF14, TNFSF10, TNS3, TNXB, TOX, TOX4, TPD52, TPTE, TRABD2A, TRAPPC2L, TRAPPC6A, TRIM22, TRIM31, TRIM6-TRIM34, TRIM66, TRIM69, TRIM75, TRIP13, TRMO, TRMT9B, TRNAU1AP, TROAP, TSC1, TSC22D1,
TSC22D3, TSEN15, TSG101, TSHZ1, TSPAN8, TSTD1, TTC12, TTYH2, TUB, TXNL1, TXNL4A, TXNRD1, UAP1L1, UBAC1, UBE2L6, UBE2T, UBE3B, UBR5, UGT1A1, UGT1A6, UGT1A8, UGT3A2, ULBP1, UNC50, UNG,
UPP1, UQCRB, UQCRFS1, UROS, USP18, USP40, VCAM1, VCX, VIT, VNN2, VPS26C, VPS35L, VRTN, VSIG10, VWDE, WASHC5, WEE1, WHAMM, WHRN, WIF1, WIPI1, WNK1, WNK2, XK, XKR3,
YWHAZ, ZBTB10, ZBTB18, ZC3HAV1, ZCCHC2, ZCRB1, ZFHX3, ZHX2, ZNF114, ZNF165, ZNF185, ZNF189, ZNF223, ZNF257, ZNF268, ZNF367, ZNF397, ZNF469, ZNF488, ZNF585A, ZNF597, ZNF618, ZNF623, ZNF662, ZNF695,
ZNF704, ZNF706, ZNF736, ZNF772, ZNF836, ZNRF1, ZSCAN25, ZSCAN5C
